Silenced gene: RNF125
Species: Homo sapiens
Database: CM4AI KOLF21J CRISPRi Gene Perturbation Atlas, Harmonizome

Up-regulated genes (224):
ZNF706, LRRC53, EGFL6, PGA3, OR4D1, MARK4, DDX60, OPN1SW, GUCY2D, UGT1A8, EVPL, HTR4, MST1, RAPSN, PRRT4, SERPINA5, TBC1D14, SLC12A3, WT1, CCL25, KCNK1, LGSN, PRB4, HIP1, TIGIT,
KLK7, ZNF436, GNAT2, ZNF253, SPRR2F, NAA11, BDKRB2, C5orf47, HES3, PTGS2, CCL3L3, LGALS14, HPX, NAT2, ATXN2, OR7D2, SNTN, DMAP1, GBP4, TMPRSS6, IZUMO1, F2RL3, TMEM132D, TEKT2, CHRNA2,
IL5, NLRP7, ST6GALNAC1, FAIM, EHF, CFAP46, RAB44, GSC, INSL3, SSTR1, SSRP1, SFMBT1, ATP1A4, PATE1, EIF2S3B, FAM228A, SMIM41, CD8A, GBP3, DCST1, FBXL2, FLYWCH2, SIDT2, ALDH1B1, EGR2,
PCDH9, RTL5, APPL1, TPH1, ERAP2, RASA4, PIK3R6, SKOR1, CKMT1B, PLAAT2, GBX2, BTNL8, ANKRD55, PTGER4, GPR35, GRAMD1B, CHRND, FLVCR1, SKOR2, PTH2R, IRX1, AQP4, GH2, CBX8, DNAAF4,
TAS2R46, ADGRV1, PHLDB3, TSPO2, CD300A, SPINK13, ABCA9, CLEC3A, SERPINA11, NOD2, ADAM20, LUC7L3, PLGLB2, STAB1, C1QTNF9B, ENDOV, MT1M, TBX1, SPINK9, GATA2, SLC22A8, SERPINB4, PCDHGB5, NPIPB7, DBH,
SLC46A2, SLC28A2, PELI2, SYCP1, PRG2, LOC122526780, SORL1, ELOF1, CPN1, OR6J1, DDX6, RANBP3L, RLN1, UPK1A, C17orf107, TRPV6, DLK2, MIP, BIN2, ABCA10, RTBDN, TF, KLF4, FCAR, SMIM17,
NEXMIF, LGALS7B, PTGIR, ANGPTL3, CD6, HSPB9, IFFO1, RTP1, OR2A1, ADGB, SLC6A3, KCNG2, HEPN1, ARHGAP35, PCDHGB2, PCDHGB4, USP11, AWAT1, PLCXD3, EREG, TRADD, SLC25A41, SLFN11, ABCB1, NECTIN4,
KCNE2, FCRLB, IFI27, NWD1, ARHGEF6, PCDHGA2, HTR3E, CLDN15, CPZ, ZNF441, GPR22, WIPF3, ATP13A5, PBRM1, ANGPTL7, MSC, C1QTNF8, NOXRED1, UPK3B, IL1A, KCNK4, SLC5A1, UEVLD, STX4, TRIM60,
H4C14, LPO, ENDOU, ANKRD53, MAP3K7CL, NGB, PTK6, AQP3, ITGB7, KCNN4, TSGA13, NOBOX, MRLN, C19orf73, IGSF10, CST1, C7orf57, TMEM121, NWD2, AMER1, TMEM151A, GOLGA6L7, CHRFAM7A, CDH1
